Set: CPC015 HEPG2 6H-penfluridol-10.0
Species: Homo sapiens
Database: Enrichr library LINCS L1000 Chem Pert
Set type: genes differentially expressed after treatment with a drug or compound
Resource: https://clue.io/

Up-regulated or higher (102):
ZNF84 NSDHL ZRSR2 ACKR4 SMNDC1 KLHL35 SMC1A AAK1 DSG2 BATF GULP1 ZNHIT1 FAIM CHD8 FPGS NUP62 ADAMTS7 CFH SORBS3 GZMA CAPN10 GTF2E2 EIF4B ERBB3 GABRB3
HCFC2 BAP1 GHITM PTGDR ART1 SLC5A6 IGFBP1 ZNRF4 EDA ZP2 ADH5 PTPRF CEP72 CCR9 ATXN2L SSBP2 ACTB CD44 TCF12 DNMT3L UTP14A DPM2 ZSCAN16 CLPX CCL25
HBB ZNF93 DCAF11 JPT2 DNTTIP2 CYLD CLDN7 ALMS1 VIPAS39 POLR1HASP CCDC81 ZSCAN12 FDFT1 DNAJC6 ARID5B EP400 PHKB CDC14A BCKDK PRKAR1A ZZEF1 BAHCC1 PTK2B HFE PCLAF
FBXL12 ZPBP CA14 PRLH HSD17B11 DKK3 ATP2B1 HERC6 NALF2 ABCA5 ADCYAP1 HEMK1 AKR1C2 PRCP BCL10 ZNF839 C5 CALU ARHGAP33 CHRNG ZYX FZD1 ADRA2A CCDC59 ABL1
RAC2 C11orf71

Down-regulated or lower (50):
EID1, MTMR7, SUGCT, AURKA, HUNK, IGFALS, BCAP29, INF2, AFF1, MTCL1, GYG2, DHDDS, CEP164, ARHGAP26, ADAM2, KAZN, COL6A1, TAPBPL, RAB11B, IFRD1, ING1, IFT74, EAPP, IFNA14, MEIS3P1,
ACTL7A, DICER1, CYP27A1, ISL1, ALDH3B1, C6orf62, NRG1, KCNK15, ADI1, ERAL1, FOXG1, ADAM17, UBR7, ACAA2, HCG4B, CALU, COPZ1, ASF1A, ANK2, EML3, NCR3, CENPC, EPS8L1, MPP3, IGF2R
